Gene set: Piroxicam_NCI-H596
Species: Homo sapiens
Database: Harmonizome dataset Tahoe Therapeutics Tahoe 100M Perturbation Atlas
Description: Piroxicam perturbation in NCI-H596 cell line (Tahoe Therapeutics)
Set type: drug perturbation
Association: gene-drug perturbation associations by differential expression of gene following drug perturbation
Measurement: gene expression by RNA-seq

Increased expression (100):
- IGF2 (insulin like growth factor 2)
- NDRG1 (N-myc downstream regulated 1)
- REV3L (REV3 like, DNA directed polymerase zeta catalytic subunit)
- ZNF292 (zinc finger protein 292)
- NUP58 (nucleoporin 58)
- EEF2 (eukaryotic translation elongation factor 2)
- ERRFI1 (ERBB receptor feedback inhibitor 1)
- MEF2A (myocyte enhancer factor 2A)
- PARD3 (par-3 family cell polarity regulator)
- ENO1 (enolase 1)
- SSBP2 (single stranded DNA binding protein 2)
- RNF145 (ring finger protein 145)
- PICALM (phosphatidylinositol binding clathrin assembly protein)
- MDM2 (MDM2 proto-oncogene)
- PTK2 (protein tyrosine kinase 2)
- USP34 (ubiquitin specific peptidase 34)
- KMT2E (lysine methyltransferase 2E (inactive))
- RORA (RAR related orphan receptor A)
- JMJD1C (jumonji domain containing 1C)
- ARB2A (ARB2 cotranscriptional regulator A)
- RUNX1 (RUNX family transcription factor 1)
- MKLN1 (muskelin 1)
- NALF1 (NALCN channel auxiliary factor 1)
- GPC6 (glypican 6)
- WDR43 (WD repeat domain 43)
- PRRC2C (proline rich coiled-coil 2C)
- VEGFA (vascular endothelial growth factor A)
- WAC (WW domain containing adaptor with coiled-coil)
- HMGA2 (high mobility group AT-hook 2)
- PTPRM (protein tyrosine phosphatase receptor type M)
- SEC63 (SEC63 protein translocation regulator)
- NPM1 (nucleophosmin 1)
- GSK3B (glycogen synthase kinase 3 beta)
- RBM39 (RNA binding motif protein 39)
- PHF3 (PHD finger protein 3)
- LPP (LIM domain containing preferred translocation partner in lipoma)
- PDIA6 (protein disulfide isomerase family A member 6)
- TENT2 (terminal nucleotidyltransferase 2)
- CALD1 (caldesmon 1)
- IL1RAP (interleukin 1 receptor accessory protein)
- ATRX (ATRX chromatin remodeler)
- FAM168A (family with sequence similarity 168 member A)
- RPL37A (ribosomal protein L37a)
- MAP4K5 (mitogen-activated protein kinase kinase kinase kinase 5)
- GPRC5A (G protein-coupled receptor class C group 5 member A)
- LDHA (lactate dehydrogenase A)
- DDIT4 (DNA damage inducible transcript 4)
- RASSF8 (Ras association domain family member 8)
- SERPINE1 (serpin family E member 1)
- ITGB1 (integrin subunit beta 1)
- TBL1XR1 (TBL1X/Y related 1)
- CTNNA1 (catenin alpha 1)
- RPS21 (ribosomal protein S21)
- SMCHD1 (structural maintenance of chromosomes flexible hinge domain containing 1)
- NAV1 (neuron navigator 1)
- YAP1 (Yes1 associated transcriptional regulator)
- RPL27A (ribosomal protein L27a)
- ARHGAP26 (Rho GTPase activating protein 26)
- ASH1L (ASH1 like histone lysine methyltransferase)
- NACA (nascent polypeptide associated complex subunit alpha)
- KDM3A (lysine demethylase 3A)
- PGK1 (phosphoglycerate kinase 1)
- AKAP12 (A-kinase anchoring protein 12)
- DHX9 (DExH-box helicase 9)
- ZC3H11A (zinc finger CCCH-type containing 11A)
- SPATS2L (spermatogenesis associated serine rich 2 like)
- BRIP1 (BRCA1 interacting DNA helicase 1)
- HIF1A (hypoxia inducible factor 1 subunit alpha)
- PRELID2 (PRELI domain containing 2)
- PLCB1 (phospholipase C beta 1)
- DNAJC5 (DnaJ heat shock protein family (Hsp40) member C5)
- BRD4 (bromodomain containing 4)
- SMAD3 (SMAD family member 3)
- HERC4 (HECT and RLD domain containing E3 ubiquitin protein ligase 4)
- TTC3 (tetratricopeptide repeat domain 3)
- NR3C1 (nuclear receptor subfamily 3 group C member 1)
- ZFAND3 (zinc finger AN1-type containing 3)
- RPS6 (ribosomal protein S6)
- DYNC1H1 (dynein cytoplasmic 1 heavy chain 1)
- SYNCRIP (synaptotagmin binding cytoplasmic RNA interacting protein)
- MTPN (myotrophin)
- IGF2BP2 (insulin like growth factor 2 mRNA binding protein 2)
- PHIP (PHIP subunit of CUL4-Ring ligase complex)
- EGR1 (early growth response 1)
- ARL6IP1 (ARL6 interacting reticulophagy regulator 1)
- RTN4 (reticulon 4)
- PUM2 (pumilio RNA binding family member 2)
- RNF213 (ring finger protein 213)
- S100A6 (S100 calcium binding protein A6)
- HSP90AB1 (heat shock protein 90 alpha family class B member 1)
- BTAF1 (B-TFIID TATA-box binding protein associated factor 1)
- UBE2D3 (ubiquitin conjugating enzyme E2 D3)
- RSRC2 (arginine and serine rich coiled-coil 2)
- OSBPL8 (oxysterol binding protein like 8)
- USP15 (ubiquitin specific peptidase 15)
- BNIP3L (BCL2 interacting protein 3 like)
- ALCAM (activated leukocyte cell adhesion molecule)
- EIF4A2 (eukaryotic translation initiation factor 4A2)
- APP (amyloid beta precursor protein)
- HNRNPC (heterogeneous nuclear ribonucleoprotein C)

Decreased expression (100):
GAPDH, HSP90B1, PDE4D, CANX, FNDC3B, EFNA5, OGA, ASPH, HSPA5, HNRNPA2B1, CCNI, TMSB10, ELL2, NKD1, CXCL8, FNDC3A, IGFBP3, PDE8A, FAM13A, TPT1, GOLGB1, KANSL1, EIF1, CNOT2, RICTOR,
P4HB, SEC31A, PLOD2, CD55, RPS13, LAMA4, WSB1, ERC2, BIRC6, MMAB, GOLGA4, RPL8, PRKCA, MT2A, GARS1, IMMP2L, HUWE1, P4HA1, SRSF11, DOCK5, PIBF1, SRRM2, EXT1, AGAP1, RIOK3,
RPL35A, LRRFIP1, EIF3A, RAPGEF2, ANXA2, RPL23, ARHGEF12, TJP1, RAD51B, ZBTB20, MED13, KTN1, SMC5, GNPDA1, CAMTA1, DST, EGFR, RPL37, PATJ, MACF1, FTL, FBXW7, HELZ, FHIT, FLNB,
ANKHD1, GBE1, ARHGAP32, PHLDA1, UBR5, VCL, CALM2, TPR, PTMA, DSCAM, RBPJ, PDLIM5, CARD16, POU2F1, MBNL1, EPS8, NBAS, NAMPT, CDC42BPA, ERO1A, FTH1, PITPNC1, DSTN, ARID2, MYH9
